Organism: Homo sapiens
Source: Enrichr library Sciplex Drug Perturbation Signatures 2025
Set type: genes differentially expressed after treatment with a drug or compound
Resource: https://jaspar.elixir.no/

Up-regulated or higher (495):
ABAT, ABCA5, ABCC3, ABHD18, ACTG1, ADAMTS19, ADAR, AEBP2, AGPAT2, AHCYL2, AK3, AKAP9, ALCAM, ANAPC5, ANKRD13D, ANKRD17, ANO10, AOPEP, AP1S3, ARFGEF1, ARHGAP12, ARHGAP24, ARHGAP35, ARHGEF10L, ARID2,
ARL15, ARMC9, ARPC4-TTLL3, ARPP19, ARRB1, ATF7IP, ATOSA, ATP2A3, ATP6V1A, ATP6V1E1, ATP6V1G1, ATP8B2, ATRN, ATRX, ATXN1, ATXN2, BACE2, BAG6, BCAS3, BICDL2, BLTP1, BMP7, BMPR1B, BRCA2, BRD4,
BUD23, C2CD3, CA4, CACNG4, CADM1, CALM2, CAMK2D, CAMTA1, CAND1, CAPRIN1, CARHSP1, CAV1, CCDC148, CCDC6, CCDC85C, CCNY, CCSER1, CD164, CD2BP2, CDC42BPA, CDC42BPB, CDK19, CDPF1, CENPP, CERS2,
CFAP161, CFAP97D1, CFDP1, CHCHD5, CHD6, CHD8, CHD9, CHMP1A, CLEC16A, CLIP1, CNKSR3, COA1, COX5B, CPA6, CPPED1, CSDE1, CSNK1A1, CST3, CTBP2, CUEDC1, CUX1, CWC27, CYP1B1, DCDC2, DDAH1,
DDX5, DGKH, DHDDS, DHX32, DLGAP3, DMWD, DNAJC13, DNMBP, DOCK5, DPYD, DSPP, DUSP16, DYNC2I2, EEIG1, EHD1, EHMT1, EIF2AK1, EIF2AK2, EIF3I, EIF4G3, EIF5, ELOF1, ELOVL2, EML5, EMP2,
EMSY, ENOX2, ENSA, EPS15, ERBB4, ERC2, ESR1, EXOC4, EXOC6B, EXOC7, FAM107B, FBP1, FBXL17, FBXO34, FDPS, FGD4, FIGN, FKBP15, FNBP1, FOXN3, FRMD3, GALNS, GANAB, GATA3, GIGYF2,
GLCCI1, GLRA3, GLUL, GNA14, GNB1, GNGT1, GOLGA3, GOLGB1, GPBP1L1, GPC6, GPR137C, GPRC5A, GREB1L, GRIK5, GSN, H2AC6, HDAC8, HDGF, HERC1, HERC4, HIVEP3, HMGXB4, HOOK2, HS3ST3A1, HS6ST3,
HSCB, HSP90AB1, HSPA8, HSPA9, HSPB1, IFI6, IGBP1, IGFBP5, IGSF3, INTS12, IP6K2, IQCK, IRS1, ITPRID2, IWS1, JMJD1C, KATNBL1, KAZN, KDM5A, KDM5B, KHDC4, KIAA0319L, KIF13A, KIFBP, KLHL24,
KLHL36, KPNA6, KRT18, KRT8, LARGE1, LARP4B, LGALS12, LGALS3, LLGL2, LMBR1, LMNB2, LONRF2, LRBA, LRIG2, LRP1B, LRP5, LRRC58, LRSAM1, LSG1, LYPD6B, LZIC, MACROD2, MAN1A1, MAP2K2, MAP3K1,
MAP3K13, MAP3K3, MAST2, MAST4, MBOAT1, MDM2, MLPH, MLXIP, MMAB, MNX1, MORC2, MPZL3, MROH1, MRPL13, MRS2, MSL2, MXD4, MYH14, MYOF, NAALADL2, NACA, NAP1L1, NAV1, NAV3, NBEA,
NBEAL1, NCEH1, NDUFB9, NECTIN2, NEDD1, NEK7, NELFCD, NEU3, NFAT5, NFATC3, NFRKB, NKTR, NPNT, NR2C1, NR2F2, NR6A1, NRG3, NT5C2, NUAK1, NUDT19, NUP210L, NUP43, NXNL2, OSBPL10, OVOL2,
PACS1, PALLD, PALM2AKAP2, PAPSS2, PARD3, PATJ, PCNP, PCNX1, PDE6D, PDPR, PDS5A, PDSS2, PDXK, PHACTR2, PHB1, PHC3, PHF3, PI4KA, PIK3CB, PJA2, PKP4, PLEKHA6, PMEPA1, POLR2E, PPCDC,
PPFIBP1, PPIA, PPL, PPP1R12A, PRCC, PRKAG2, PRKAR1A, PRKCSH, PRKG1, PRMT2, PRPF38B, PSMB7, PSME3IP1, PTK2, PTMA, PTPN1, PTPN13, PTPRF, PTPRG, PTPRK, PUM2, R3HDM2, RAB11FIP1, RAB3GAP1, RABEP1,
RABGAP1, RABGAP1L, RAD23A, RAD23B, RALGAPB, RAN, RAPH1, RARS2, RBFOX2, RBM15, RBM6, RBMS1, RC3H1, RGS6, RHBDD1, RICTOR, RIN2, RMND5B, ROCK1, RPL12, RPL13A, RPL14, RPL15, RPL18, RPL22,
RPL28, RPS11, RPS27, RPS29, RPS5, RRBP1, RSL1D1, RSRC1, RSRP1, RTTN, SACK1B, SARS2, SASH1, SCAF11, SCUBE2, SDHB, SEC61A1, SEM1, SERINC5, SFTPA2, SGMS1, SH3YL1, SIL1, SKAP2, SLC12A2,
SLC17A5, SLC24A3, SLC25A16, SLC25A24, SLC2A1, SLC37A1, SLC38A10, SLC38A2, SLC71A2, SLIT3, SMAD2, SMARCA4, SMG6, SMIM14, SNF8, SNRPB2, SOD1, SORCS2, SOS1, SPG7, SPINT2, SPIRE2, SPRED2, SPRING1, SPTSSB,
SREBF2, SRP72, SSBP2, ST7L, STARD10, STAT1, STAU2, STC2, STK17A, STK38, SUCO, SUMF2, SUSD6, SYDE2, SYMPK, SYTL2, TACSTD2, TBC1D5, TBC1D9B, TBL1XR1, TBX2, TCF12, TET3, TEX264, TFF3,
TGFB2, TGOLN2, THOC2, THRB, TINCR, TLK2, TMCC1, TMEM123, TMEM248, TMEM38A, TMEM64, TMPO, TMSB10, TNRC18, TNRC6B, TOGARAM1, TOM1L2, TOPBP1, TOX4, TRAPPC12, TRAPPC9, TRIM24, TRIM28, TRIM56, TRPS1,
TSPAN13, TSPAN9, TTC6, TUBA1B, UBE2B, UBE2H, UBE2K, UBE2R2, UBE3D, UBP1, UBR2, UBR4, UGDH, UNC93B1, URI1, USP33, USP34, USP4, UTRN, VAV3, VCP, WDR59, WSB1, WWOX, WWP1,
XBP1, YAF2, YIPF4, ZBTB20, ZBTB7A, ZCCHC7, ZDHHC21, ZFC3H1, ZFP36L1, ZMIZ1, ZNF106, ZNF207, ZNF217, ZNF33A, ZNF431, ZNF786, ZNF91, ZNHIT1, ZNRF1, ZYG11B

Down-regulated or lower (498):
ABCA12, ABCB9, ABHD3, ACSL3, ACTN4, ADGRG6, ADIPOR2, AFF4, AFG2A, AGO2, AGR2, AHCTF1, AIFM1, AIG1, ANKIB1, ANKRD13C, ANKS1B, APBB2, APOD, APP, APPBP2, AREG, ARHGAP1, ARHGAP17, ARID1A,
ARID1B, ARID4B, ARPC2, ARSG, ASCC3, ATAD2, ATP2C2, B4GALT1, BASP1, BAZ1A, BAZ1B, BCL11B, BCL2, BLTP2, BLTP3A, BMPR2, BPTF, BRCA1, BRI3BP, BRIP1, BSG, BTBD1, BZW2, CA12, CALCR,
CALR, CAMK1D, CANX, CAPNS1, CAPZB, CARM1, CASZ1, CCT3, CD24, CD59, CD63, CDC25B, CDK17, CDYL, CELSR1, CELSR2, CEMIP2, CENPB, CEP128, CEP15, CHCHD3, CHD7, CHEK2, CHLSN, CLDN3,
CLIC4, CLINT1, CLPTM1, CLSTN1, CLSTN2, CLTC, CNOT4, COBLL1, COL4A5, COPE, CPEB3, CPT1A, CREB1, CRYBG1, CSE1L, CTNNA1, CTSD, DAAM1, DCAF4, DCAF7, DCBLD2, DDX42, DHX36, DIAPH1, DIDO1,
DIPK2A, DLG1, DNA2, DNAAF9, DNAH14, DOCK1, DSCAM, DTD1, DTNB, DTNBP1, DYNC1H1, EEA1, EEF2, EFNA5, EIF2S3, EIF3A, EIF3H, EIF4B, ELK4, ELP2, EMCN, ENAH, ENO1, ENOSF1, EP300,
EPCAM, EPHA4, EPN2, ERGIC1, ERGIC2, ESYT1, EVI5, EVL, EYA3, FAF1, FAM120B, FAM133B, FAM217B, FANCC, FARS2, FARSB, FASN, FBH1, FBXO11, FKBP3, FLNA, FN1, FNBP4, FNDC3A, FOXJ3,
FOXK2, FREM2, FRYL, FUBP1, FUS, FUT8, FXYD3, FZR1, GALNT10, GALNT3, GALNT6, GATAD2B, GFRA1, GGA2, GINS1, GMPS, GNA12, GNAQ, GNAS, GNB5, GRB2, GREB1, GSE1, H3-3B, HACD2,
HEATR6, HECW2, HELZ, HID1, HIF1A, HIPK2, HLA-E, HM13, HNRNPA1, HNRNPAB, HNRNPD, HNRNPF, HOMER2, HP1BP3, HSPA5, HSPD1, IARS1, IBTK, IGF1R, IGFBP4, ITGB1, ITGB4, JARID2, JPT1, KCNK6,
KDELR2, KDM2A, KHDRBS1, KIAA1671, KIF2A, KIF4A, KNTC1, KPNA2, KYNU, LDLR, LETMD1, LGALS3BP, LMNB1, LRMDA, MACROD1, MALRD1, MAP2K1, MAP3K20, MAP3K5, MAP3K9, MAP4K4, MAPK1, MAPK1IP1L, MAPKAPK2, MARVELD2,
MASTL, MAVS, MCMBP, MECP2, MED12L, MESD, MGMT, MIB1, MICU2, MIDEAS, MLEC, MLLT3, MRPL52, MRPS34, MRPS9, MRTFA, MTA3, MTHFD1L, MTPN, MTSS1, MYH9, MYO10, MYO9B, NAA15, NAV2,
NBAS, NCAPG2, NCOA3, NCOR2, NEBL, NECAB1, NEDD8, NEO1, NHERF1, NHSL1, NME1, NOL10, NOS1AP, NOTCH2, NRCAM, NRP1, NSD3, NUCKS1, NUFIP2, NUP160, NUP205, NUP210, NUP98, NVL, OGA,
OTUB1, P4HB, PABPC1, PAFAH1B1, PAFAH1B2, PAN3, PARD6B, PARP4, PBX1, PBX3, PCBP2, PCDH7, PCED1B, PCNX2, PCYOX1, PDCD4, PDIA6, PFKFB3, PHYKPL, PIGT, PIK3C2A, PIKFYVE, PITPNC1, PITRM1, PKIB,
PLEC, PLEKHA7, PLXDC2, PNPT1, POLA1, POLE, POLR2A, PPA2, PPIB, PPP1CA, PPP4R3A, PRDM4, PRDX5, PRKCA, PRKCH, PRKDC, PRLR, PROC, PRR11, PRR14L, PSME1, PSME4, PTPDC1, PTPN11, PTPRA,
PUM1, PUS7, RAB10, RAB31, RAB7A, RABL6, RALA, RALY, RANBP17, RANBP9, RAP1B, RAP1GDS1, RAP2C, RB1, RBM14-RBM4, RBM26, RERG, RHOBTB3, RNASE12, RNF149, RNF216, RNFT1, RORA, RPL10A, RPL27A,
RPL30, RPL36A, RPL37, RPL37A, RPL7A, RPLP0, RPLP1, RPLP2, RPRD1A, RPS12, RPS2, RPS21, RPS27A, RPS3, RPS6, RPS8, RSF1, RTN3, RTN4RL1, RXRA, S100A13, SAE1, SAP30BP, SCAI, SCD,
SDK1, SELENOS, SENP6, SENP7, SEPTIN9, SERPINA2, SERPINA3, SEZ6L2, SGCG, SH3RF1, SHISA9, SHLD2, SIDT1, SIN3A, SIPA1L1, SLC12A9, SLC19A1, SLC1A5, SLC25A21, SLC38A1, SLC39A6, SLC4A10, SLC6A4, SLC7A1, SLC7A2,
SLC9A7, SLMAP, SMC1A, SND1, SNX29, SNX6, SPIDR, SPTLC2, SRPK2, SRRM2, SRSF10, ST6GALNAC2, STAT3, STK10, STT3B, STX8, SULF2, SYNCRIP, SYNE2, TAC4, TAF1, TAOK1, TAPBP, TBC1D14, TBL1X,
TENM3, TET2, TEX10, TEX2, TFF1, TFRC, THOC7, THSD4, TM7SF2, TMED8, TMEM120B, TMEM63A, TMOD3, TNPO2, TOMM20, TOP1, TP53, TPM1, TPM4, TPST1, TRAPPC10, TRIM14, TRIM27, TRIOBP, TRIP11,
TSC22D1, TSEN2, TSTD1, TTC27, TTC28, TTC3, TUBD1, TXLNG, TXNIP, UBE2D3, UBE2O, UBE2Q2, UBE3C, UBR3, UBR5, USP15, USP32, USP6NL, USP7, UTP20, VAV2, VMP1, VPS13A, VPS13D, VPS53,
VWA8, WAC, WASF2, WDR1, WDR43, WDR70, WDR73, WDSUB1, WWP2, XPO1, XYLT1, YEATS2, YWHAE, ZC3HAV1, ZDHHC20, ZER1, ZFHX3, ZMYND11, ZMYND8, ZNF124, ZNF654, ZNFX1, ZRANB3

Gene set: MCF7 MERCAPTOPURINE 1ΜM 24H
